Organism: Homo sapiens
Source: Enrichr library RNAseq Automatic GEO Signatures Human
Set type: genes differentially expressed between conditions of a GEO RNA-seq study

Up-regulated or higher (250):
FBXO41, CDKN1A, OTX1, GCN1, FLNB, SEMA6D, HMGCR, ACLY, EGR3, LRPPRC, BMP4, CNIH3, IER2, BICD1, BMP6, KDM4D, TNXB, RP11-111K18.1, THAP8, JUN, NRN1, NR4A2, PRDM1, NR1D1, ARID5B,
FOCAD, ADAMTS1, PAX3, KLF9, PGD, BCL6, RASL11A, ZFP36L2, NRG1, EFNB1, ARL4D, SLIT2, PLEKHF1, BORCS6, NOC2LP1, PRKDC, UBC, PDE7A, ZNF34, STRADB, TBX21, SCD, PCDH18, KLF11, HEATR5B,
ARC, LPP, DKK1, EIF1B, HERPUD1, FBN2, NEFM, RGS2, SSBP2, KCNS1, TMCC3, BCORL1, RCAN1, FRAT1, AMBRA1, STC1, ING2, DUSP6, FRAS1, PTGER4, ALX1, RAB3A, CPT1A, QARS, PAX9,
DEPP1, PHLDA1, TBX5, CKB, KLF4, MSMO1, CREB3L4, FN1, GID4, TBX3, GPX3, CBX4, LDLR, FBN1, EGR1, RP11-848P1.9, CISH, FLRT3, ADAMTS4, LRATD1, FOS, FOXO1, NDP, SATB2, CDKN2B,
FASN, MAML2, MECOM, FLNC, TENT5A, CAD, CACFD1, SESN2, MTRNR2L11, TNC, DDIT4, PMAIP1, ZNF394, RELN, SPRY2, RHOB, EEF2, TWIST1, LAMC1, DYNC1H1, MYH9, OSGIN1, H2BC21, REPS1, RNF19B,
RGCC, SOCS1, MARCHF2, ING1, VCAN, ARRDC3, MID1IP1, ARL4C, BICC1, C6orf120, PLEC, ADAMTS9, NIM1K, DEDD2, STARD13, FOXL1, LRIG3, CLTC, UBALD2, HOXC10, THBD, CCDC22, ANKRD13C-DT, AREG, IFIT2,
KCNB1, CHAC1, VIM, ATIC, METTL23, SLC12A6, NR5A2, CC2D2A, DHX9, CITED2, ATF3, CNOT6L, HOXA5, BPHL, RGS4, IRS2, TNFSF4, PPP1R10, SLC15A4, MEPCE, LURAP1L, CHCHD4, HSPA1B, CSPG4, KLF6,
EGR2, INSC, MAST4, TRIP11, SPRY1, SSBP3, SLC2A3, PLD6, DERL3, TSPYL2, ELP1, TULP3, BTG2, TBX18, PCDH9, DNAJB1, SGK1, GLUL, SIX2, BBC3, JUND, ZNF280C, H4C9, PLIN2, RAB20,
NAGS, SLC20A1, TBR1, OSR2, KLF2, HSPB1, SEPHS2, DUSP10, ZFP36L1, SPRYD7, ALDOA, KICS2, MVD, RUMY3, ZFP36, MEOX2, GPAT3, TSC22D1, JMY, GDF15, TSC22D3, MYOM2, PRR15, MRPL17, RAB3GAP2,
ORAI1, MAP1A, BOLA1, LAMA4, FOXQ1, GDNF, KANK1, PTGS2, ZNF826P, PPP1R15A, PRRC2C, RPS6KL1, SMIM3, GNRHR2, BRSK1, BRD2, JAG1, RAB6B, DDIT3, DUSP2, FRAT2, LAMB3, NAP1L5, DYNC2H1, FOXG1

Down-regulated or lower (250):
ABCA10, AC024560.3, AC026348.1, ADAM33, ADAMTSL3, ADGRL1, ADRB2, AHSA2P, AJUBA, AKR7L, AP000769.1, ASB1, ATCAY, ATXN1, ATXN1L, BAG5, BCL2L2, BIN3, BNIPL, BTN2A1, C12orf76, C1orf115, C22orf46P, CACNG8, CATSPERE,
CCDC162P, CCDC180, CCDC39, CCDC57, CCDC78, CCDC9B, CCN2, CCNL2, CCR7, CD226, COA1, COX19, CREBZF, CSPG4P10, CWC15, CYP2E1, DBF4B, DCUN1D2, DDX17, DDX5, DMTF1, DNAH17, DYNC1LI2, DYNLT2, EEF1B2,
EFCAB13, EIF1AD, EIF5, ELMO3, EML6, ENO3, EXOC8, FAM13B, FAM156A, FAM219B, FAM227A, FASTKD5, FSD2, FUBP1, GADD45B, GBP1, GDF11, GNRH1, GOLGA8A, GOLGA8B, GPATCH4, GSDMB, HAP1, HASPIN, HMBOX1,
HOXD4, IBA57, IFRD1, IFT54, IGF2BP1, IL18BP, IL7R, IRGQ, IST1, ITGB1BP2, KCTD11, KCTD7, KIF1C, KIF3B, LENG8, LHX4, LINC00674, LSM11, LTB4R2, LTO1, LUZP1, LY6G5B, MAD2L1BP, MAP3K14, MAP4K4,
MAPK8IP3, MARCHF1, MARVELD3, MBD4, MFAP3, MOCS2, MRPS25, MTRF1, MTURN, MYO15B, NAPB, NBPF9, NCOA5, NICN1, NKTR, NPIPB6, NR2C2, NUDT16, NUTM2G, OGT, OPCML, OTUD3, OVCH1, PAQR5, PFDN5,
PHEX, PHLPP2, PITPNM3, PLAGL2, PLEKHM1P1, PLGLB1, PNISR, PNN, POGZ, POLN, PPFIA1, PPP1R12B, PPP1R3C, PPRC1, PRDM2, PRP4K, PRPF38A, PTPN11, RAB13, RABGGTB, RASSF3, RBM17, RGPD8, RHBDL1, RIN2,
RNF111, RNPC3, RP1-152L7.5, RP11-1023L17.1, RP11-228M15.1, RP11-55J15.2, RP11-571F15.3, RP11-797H7.1, RP4-635E18.9, RPL11, RPL14, RPL26, RPL27, RPL31, RPL32P3, RPL35, RPL5, RPS16, RPS18, RPS21, RPS24, RPS27A, RPS3A, RPS6, RPS7,
RPUSD4, RRP8, SAMD4A, SDHAP1, SDHAP2, SH2D4A, SH3BP5L, SH3PXD2A, SLC7A6, SLFN12, SMG1P7, SNX29P2, SRF, STAG3L3, SUN1, SUZ12P1, SYNJ2BP, TAOK2, TEN1-CDK3, TLCD2, TPM1, TRAK2, TRIM44, TRIM52, TRIM56,
TRIM59, TRPM7, TSACC, TSR2, TSSK5P, TTC14, TXNL4B, UBP1, USP36, WASH2P, WASH5P, WDR27, WDR37, WHAMM, WHAMMP3, YJEFN3, ZBED6, ZBTB40, ZBTB8B, ZFC3H1, ZFYVE27, ZKSCAN8, ZNF12, ZNF141, ZNF207,
ZNF222, ZNF224, ZNF234, ZNF300P1, ZNF322, ZNF331, ZNF35, ZNF398, ZNF417, ZNF518B, ZNF547, ZNF574, ZNF587B, ZNF621, ZNF669, ZNF671, ZNF767P, ZNF778, ZNF782, ZNF791, ZNF8, ZNF830, ZNF852, ZSCAN29, ZYG11A

Set: Vibrio T3Ss1 Rewires Subvert GSE93783 1
Study: GSE93783
